Organism: Homo sapiens
Source: Enrichr library LINCS L1000 Chem Pert Consensus Sigs
Set type: genes differentially expressed after treatment with a drug or compound
Resource: https://maayanlab.cloud/sigcom-lincs/#/Download

Up-regulated or higher (247):
THBD, MYO5C, ASH2L, PMP2, GALNT3, UBE2E3, YWHAH, NUBPL, DHRS3, HSP90AA1, SPATS2L, DLD, TPGS2, EXOC5, EYA2, CASP4, CARMIL1, ASCL1, TFPI, FOLR1, SLC35A5, FAM171A1, B3GNT2, COMMD10, PECR,
ELAVL1, TRMT61B, MAL, HOXB7, EPCAM, MAP2K6, CLNS1A, SPON1, TSC22D1, GAP43, RARRES1, EIF5, STEAP1, AGT, COMMD8, SMC1A, PROM1, ELOVL2, MSLN, PLEKHB1, SPIN1, ITGB1BP1, CD200, EMP1, GMDS,
PDIA6, SLC2A5, CALB1, MUC16, GLIPR1, PUF60, CAPZA2, F2RL1, MSX1, ASRGL1, SLC22A4, TMEM14A, BZW1, VAPA, TOX, HEY1, SCGB2A1, KRT7, DEFB1, LASP1, KHDRBS3, SLPI, PEX2, RIDA, CD59,
EFEMP1, CD9, FOXG1, RPA3, FBLN5, ANXA1, SGCB, OXA1L, SMYD2, ABHD10, FAM107A, TM4SF1, VBP1, CFI, IGFBP2, TNFAIP3, HP, ITGA6, TPM4, IFRD2, GFAP, HPRT1, CXCL8, DOK5, C3,
SERPINB1, NUDT21, BCL2A1, TMOD3, CCT4, DAZAP2, PRSS21, RESF1, HS3ST1, SRPX2, TXN, SLC15A2, ADD3, CHL1, RCAN1, SORL1, TACSTD2, NDC1, TREM1, CDH2, CASP7, F2R, YIPF5, SELENOP, RBM7,
GNA13, PKIG, SLC7A11, CHMP1B, TBL1XR1, RPRD1A, ITM2C, PLLP, SET, GOLT1B, MTERF3, NAT1, PLGRKT, EAPP, CLIC5, LPAR1, FAR2, PRR5L, SIRT3, PELI2, ECI2, CRIP1, FABP5, CEMIP, SOSTDC1,
CDC42EP4, GPM6B, ADH5, CRIPT, EIF4A3, CALML4, TXNDC9, PLP1, FCGBP, SCYL2, BAALC, LANCL1, CD14, GGH, DNTT, RHOB, CD69, CRYZ, PTX3, SLC25A12, HAS2, A2M, LRIF1, GCA, MICB,
AQP4, GLUL, FZD6, SPRR3, TARBP1, AGPS, KRT19, TF, PEG3, ANPEP, GINS2, TBXA2R, MECOM, SPP1, TGFBR2, MCTS1, MREG, KRT23, FERMT1, PSMD10, PAK1, BAMBI, ERGIC3, BBOX1, S100A10,
MRPL15, S100B, S100A2, SYBU, IQGAP2, RBP1, GABRP, AK1, EMX2, FABP7, CLDN10, GATM, NAPG, NHERF1, ESD, KRT15, NNMT, APBB2, ADORA2B, PODXL, WFDC2, LMO2, DCK, ARMCX2, SKP1,
PITX1, GNAS, DLK1, KRT5, BCAT1, FOXC1, CLEC11A, PLCB1, TSPAN6, ESR1, ID3, RGCC, PIGP, ANXA3, SUMO3, ANO1, UBR5, CD34, EML4, AK4, RPP40, RCN2

Down-regulated or lower (247):
MYBL1, EIF1AY, ADCY1, CRISP3, CTSK, MICAL2, TM9SF3, C2CD2, DUSP5, PLXND1, TSPAN4, DGKZ, GTPBP1, TXNIP, BRD1, SLC6A8, MEIS2, DNAJA3, MICALL2, RBM34, HIP1R, APOD, PHACTR2, TPSB2, GDPD3,
USP9Y, AP3D1, DIPK1A, NUPR1, AGR2, CRYBG1, CCR2, SCD, CAMSAP2, CHAC1, CKM, DCN, FTH1, CEACAM6, IRS1, CYP51A1, PIEZO1, TBC1D9, GSE1, TMEM158, TNFRSF21, SLC38A1, HMGCS1, PFKM, SLC7A8,
TENT4A, MGRN1, TIMM22, PXN, DUSP7, OSBPL10, EEF1A2, ITGA7, HSPB8, ORC1, COL6A2, SCUBE2, DNM2, KIF5B, P4HB, OSR2, KLK11, CLIP2, APBA2, CITED2, CFD, PIP, HES1, GATA2, SUPV3L1,
PEG10, INTS6, NINL, ELF4, JAG1, CCDC92, FADS2, SLC35F2, MINK1, HIC2, BRD4, COQ8A, TYMP, TIAM1, REEP1, ELANE, FBLN2, BEX1, FHL1, EXT1, AMIGO2, CLGN, FDPS, PBX3, IL7R,
PMP22, SMTN, COL9A2, AEBP1, CD44, FAM50A, ASPN, PGRMC2, QSOX1, PRDX2, PBXIP1, SPINK1, JCHAIN, HNRNPA1, IPO13, ARHGEF18, NME3, CD40, TKT, SIDT2, KANK2, RNH1, PIK3CA, TM4SF4, EIF3B,
SLC38A10, FAM13A, SLC7A5, MAGED1, RTN2, PDGFC, RNPEP, PPFIBP2, EPHA2, KDM5D, FNBP1, MORC2, FGR, RXRA, FAM117A, SNAP25, TRIB3, PPP1R3C, PLEKHM1, ZSWIM8, TSPAN9, GRINA, PLXNB2, NXN, TPCN1,
SDC1, OGDH, PTPRK, SLC39A14, PHLDA2, CHRDL1, COL4A5, KIAA0930, ACADVL, SQSTM1, ECM1, RANGAP1, ABCA2, RNASE2, SDF4, PRKCZ, PPP1R1A, LYST, GJA1, NOTCH1, PLD3, NOTCH2, RRBP1, ARNT2, DEGS1,
BASP1, EMP3, PDE10A, VPREB3, G6PD, JMJD6, PON3, KLF11, DES, SQLE, RPS4Y1, FBLN1, SAFB2, GADD45A, ATP2A3, S100A8, COL5A2, RNASE3, SLC24A3, AOC3, NEFM, IGF2R, LPCAT1, CCL5, MAF,
COL11A1, ACSL1, FKBP4, MICALL1, GPNMB, EPB41L3, GALNT11, CHMP4A, SH3BGRL, IL10RA, BIRC3, LMOD1, SUCO, CYP1B1, STK26, MAOA, COMP, GREM1, FASN, ANGPTL2, YME1L1, SFRP1, ENAH, ALOX5, DDX3Y,
SREBF2, SEMA3C, SLC4A2, GPER1, TGFB1, TPSAB1, ACTG2, ZBTB18, STK10, CD36, BLNK, MTCL1, MEST, CSF2RB, IER5, MYH11, NVL, GPRASP1, WDR13, CRISPLD2, PACSIN2, RPS6KA5

Set: Probucol
